# CCDC141

Organism: Homo sapiens
Source: Harmonizome dataset LINCS L1000 CMAP CRISPR Knockout Consensus Signatures
Set type: gene perturbation
Association: gene-gene associations by differential expression of gene A following perturbation of gene B
Measurement: gene expression by L1000 assay

coiled-coil domain containing 141.  (NCBI Entrez Gene Database, 285025)

Increased expression (250):
WASHC4, SVIL, ATP6V1D, NUDT9, MGP, NELL2, GREB1, DLK1, RNF167, HS2ST1, ALDH1A2, KRT1, CD93, COL1A2, WWTR1, MARCKS, XPO7, CDH1, TNFAIP3, SPARC, SLC47A1, AKR1B10, GSTA4, S100A7, F2RL1,
CD3D, SERINC5, PEG3, SORL1, CSGALNACT1, ACP3, LAMB1, KYNU, ABCG2, B4GALT6, DES, PRKCA, FERMT1, TYRP1, AGT, TUBB2A, PLA2G2A, ANXA6, SORBS1, STK10, IL6ST, AGTPBP1, IQGAP2, MTMR11, PCP4,
RAD23B, LEF1, RDH11, KLK3, MACF1, BCHE, SCAMP1, SFRP1, HLA-DQA1, HACD1, GPM6B, ST3GAL6, KLK2, HAL, AKT3, PDZRN3, CXCL8, ATP8A1, DNTT, ATXN1, PRKCH, LY86, ATP2B4, TMEM35A, VPS35,
LCP1, RPS6KC1, TJP2, SERPINB8, PTCH1, IL2RG, CCL5, DNMT3B, MPP1, A2M, LRP4, RCBTB2, PLN, MPDZ, ATP11B, PTPRD, CHKB, LORICRIN, GATA6, TUG1, EIF3E, LTA4H, TBX3, GLIPR1, NINL,
PHYH, HLA-DPA1, TARP, PMEL, DMXL1, MPPED2, NBPF10, PBX3, MSX1, KDM3A, PGGHG, FXYD6, CES1, ZIC1, NCAM1, FABP1, RCAN1, CD8A, DIAPH2, GPC3, SMC6, EPCAM, SMARCA1, ACTG2, SERPINA1,
LPAR6, PRKCQ, NHS, LCP2, TNFSF4, LIPG, AFF1, NEFH, CD99, PAGE4, ALDH2, VCAN, BCL11B, DEGS1, DHTKD1, ADH5, PDLIM1, CHPT1, ADAM23, HLA-DRB1, SCD5, SRPX, ARHGAP6, IFITM1, RGS5,
PCYOX1, TGFBR3, EIF1AY, CELF2, YWHAZ, SKIC3, KLRK1, DCT, CETN2, AMACR, KRT2, MLEC, SYK, FCN1, MTARC1, FRS2, GPR183, DDX5, FMO2, ABHD2, ATP2A2, IKBKE, MAP2K6, CPVL, ALDH9A1,
CLNS1A, ITM2A, OLFM4, ADGRE1, STEAP1, DSG1, NAV2, GNA13, NID1, IGFBP5, PDLIM3, ASCL1, CSE1L, BCLAF1, APOA2, OPN3, NBL1, ZFP36, CFDP1, SATB2, WFDC1, TMEM38B, GUCY2C, LY6D, SPAG1,
C7, MATN2, HSPB6, EXOC5, VLDLR, KDM5D, S100A10, MAP3K5, CAPRIN1, TMX4, HOMER2, PDE4D, IMPA2, TTC39A, SHTN1, NFIC, CAPN6, LPP, PAK1, TYR, MDM2, CACNB2, NRCAM, F8, ACTC1,
CRYBG1, BMPR1A, SLC5A6, SEMA4G, GASK1B, CCNG1, ESD, ETS1, SLC35D2, PITRM1, PDE3B, AAMDC, CCL20, SPTSSA, IGF2BP3, FILIP1L, CAVIN2, SERPINE2, GDI2, FAR2, USP34, IMMT, SOAT1, UPF2, FHOD3

Decreased expression (248):
DNAJA3, ADIRF, CA2, TXLNA, CHI3L1, KRT7, RNASE1, CD40, CXCL14, ARNT2, FABP4, TPSAB1, COMP, PTGS2, SCGB2A1, MFAP5, NNMT, CXCL9, ZNF395, HCRT, HSD17B2, CLC, SSBP2, TGFBI, SCGB1D2,
STC2, RGS13, EPHX1, SLC38A1, MT1E, CLU, SCGB2A2, PPL, TOB1, RGCC, HMGCS2, GREM1, TNNT1, PSCA, FTH1, IDO1, VCAM1, FIS1, SOX9, CLIC5, CAPN1, ESR1, KRT19, FOLR1, TWIST1,
SLCO4A1, FGFR2, IGFBP2, TNFAIP6, AMIGO2, BICC1, COL11A1, CRABP2, TUBA4A, PLAAT3, CXCL12, PPP1R3C, BEX1, GPNMB, H1-2, STXBP2, PLEKHM1, ELANE, CHAC1, FKBP4, TIMM22, TPD52L1, METRN, PLA2G4A, CXCL10,
PRKCSH, FGFR3, CYP4B1, DHCR24, KCNS3, HMGN3, TSPAN4, S100A2, SPINT1, SERPING1, TIMP3, CALR, PPP1CA, WTAP, CYB5A, CST6, ORC1, VTCN1, GAS1, FST, MT1F, LY6E, CFH, DAXX, GAREM1,
AKR1C3, ADH1B, ITGB4, FKBP1B, CEACAM6, PMP22, ASNS, PRODH, S100A9, GPI, PLEKHF2, STK39, CRIP2, KAZN, SDC4, TFR2, RAB21, PLK1, ID1, BAG1, POP7, CP, TPM4, DCN, COL10A1,
ALPL, NPTX2, TFRC, FCER1A, PKM, CSK, S100A8, WWC1, POLR2I, SGCE, SLC39A8, PDGFRA, LOX, CD320, NDUFV1, ISYNA1, PLXNB1, TFAP2A, FDPS, LIMCH1, HK2, SPPL2B, ZNRD2, ENPP2, ZNHIT1,
SUPV3L1, PCOLCE, PEG10, CDR2L, COMMD4, TSPAN13, TGFB1, AKR1B1, H2BC9, MT1G, ST18, H2BC5, NFATC3, SLC20A1, PTMS, ITGBL1, TNS3, GUSBP3, ARPC4, CDH11, SNAI2, SST, VSIG4, MBOAT2, HOXC10,
FBL, MUC1, NTRK2, HBD, EHF, EOLA1, COMT, KIAA0319L, FOXD1, AHR, WASF1, LPAR1, TMPRSS4, AKAP8, RAB8A, C1QA, EMX2, POLR2J2, NXN, MAP7, MET, FCHO1, HOXD1, CCNG2, TPBG,
EIF3I, PTP4A2, PRDX2, CRISP3, SLC4A2, COPE, SHC1, PRG2, GCHFR, BIK, SNRNP40, TM4SF1, MT1M, GNG11, PEA15, ZCCHC2, ZBED2, EIF5A, YTHDF1, VAV3, RHOD, KRAS, DNALI1, AXL, IL6,
FSCN1, SLC1A3, FCGR2B, MEST, DYNLL1, AUTS2, THOC6, AGRN, PAPSS2, XAB2, EFEMP1, DSE, NPRL2, KRT17, BRMS1, BAMBI, CRYM, MECOM, IRX5, MRPS12, NDE1, ERBB4, EPB41L1

Link: https://ncbi.nlm.nih.gov/gene/285025
